Organism: Homo sapiens
Source: Enrichr library LINCS L1000 Chem Pert
Set type: genes differentially expressed after treatment with a drug or compound
Resource: https://clue.io/

Up-regulated or higher (76):
ABI2 ADAMTS8 ADRA1A ALDOC APEH APOBEC3A APOBEC3B ARHGEF10 ASAP2 ASPN ATXN2L BEX4 CD4 CD40 CLCNKB CLN8 CNMD COIL CYP1A2 CYP2R1 DPY19L4 EPHB2 EPS15 EZR FBLN2
FGA GAPDH GAS2 GATA2 HUNK ICAM2 IGHM IGKC IL16 IL2RB IMP4 INF2 ING1 INTS9 IREB2 ITGBL1 KAZN KCNJ12 KCNMA1 KDM5B KIF18B LIMK2 LOX LPGAT1 LY75
MBNL1 MEAK7 MSX1 NPEPL1 NRIP3 OTOF PAIP1 PARM1 PATJ PIGF POU3F2 PPP6R1 PRPF4 PRR5 PTPN21 REEP4 SFN SHTN1 SNHG20 TAF7L TBC1D1 TDRD3 TLK1 TSR3 UBR7
ZWINT

Down-regulated or lower (101):
AASDHPPT ABCD3 ABCF3 ABCG1 ABHD2 ABR ACTC1 ACTG1 ADAM10 ADCY2 ADM ADRB2 AIP AIPL1 AP3S2 ARHGAP25 ARRB2 ASAP3 ATF7IP ATP10B BCLAF1 BCR BHLHE40 BHMT2 BMAL1
BMP2K BTBD3 CACNB1 CAMLG CASP1 CASP2 CCDC22 CCDC25 CCDC33 CCDC40 CCDC81 CCHCR1 CCL5 CD40 CD6 CDH4 CGREF1 CHD7 CHI3L1 CHRNG CISD1 COASY COPS8 CXCL9 CYP2J2
DCP1A DCPS DENR DEPDC5 DKFZP434A062 DRD1 DSCR4 DUSP4 DYNLL1 EHMT1 ELAVL1 ESS2 EWSR1 EXOC6B FAM215A FMO2 FST FUBP1 GYPA H2AC11 HADHB HFE HMGCR HMGCS1 IL1B
INPP1 KSR1 LSM14A LSR MAPKAPK5 MRPS16 NALF2 NR4A3 NTRK2 OGFOD3 OXA1L PIN1 PROM1 PYGL RAB4A RECK RETREG2 RMC1 RRS1 SCP2 SMARCA4 SMYD3 TMCO1 TMEM109 YJU2
ZPBP

Gene list: CPC008 A375 24H-BRD-K14236372-10.0
